Al et worth valenzuela todd, PMC6775248 (Table2)
Homo sapiens, Enrichr library Table Mining of CRISPR Studies

Study: PMC6775248
Set type: hits from tables of published CRISPR screens

Genes (9):
- AMH (anti-Mullerian hormone)
- AMHR2 (anti-Mullerian hormone receptor type 2)
- CTNNB1 (catenin beta 1)
- CYP11A1 (cytochrome P450 family 11 subfamily A member 1)
- DDX4 (DEAD-box helicase 4)
- DMRT1 (doublesex and mab-3 related transcription factor 1)
- FGF9 (fibroblast growth factor 9)
- NR0B1 (nuclear receptor subfamily 0 group B member 1)
- ZFPM2 (zinc finger protein, FOG family member 2)
